Set: GSE48812 4 V 1 SULFORAPHANE HUMAN
Species: Homo sapiens
Database: Enrichr library RummaGEO DrugPerturbations 2025
Study: GSE48812
Set type: genes differentially expressed after treatment with a drug or compound
Resource: https://rummageo.com/

Up-regulated or higher (1436):
PTTG1IP, PRKAA2, FNBP1, ADGRV1, IQCJ-SCHIP1, ST3GAL6, PCOLCE2, ZCCHC2, ULBP3, NTN4, LMNB2, SIRT1, GDPD5, PLCXD3, KLHL15, FAM171A1, PKDREJ, TYMS, FNDC3B, POLR2B, NBPF3, PCDHA5, ORAI2, MOK, EML1,
AP5M1, FGFR1, GRID2, E2F1, MUC13, CTNND2, CCND1, PPM1A, KICS2, NREP, CDKN3, H2BC21, BRD1, ACOX2, DCAF13, PRDX5, TSPYL5, PEG10, PSEN2, TMT1B, TMEM263, GZF1, PYDC1, APOBEC3C, SRP14,
GOLM2, PRCP, CEP104, ZFYVE1, EIF2S1, CPNE3, P4HTM, PIP4K2A, TLCD4, TTC17, FSD1, APPBP2, UBE2W, METTL13, IGFBP5, SH3BP5L, POLR2K, SLC38A3, ST6GAL2, ADO, GPATCH8, GLIS3, DNAJB4, HS3ST5, WWC3,
VCF1, SPIRE1, ZNF692, BRIP1, HSPA13, DMBX1, MAP2K6, CLDN3, LIF, SCGB3A2, NTSR1, NPAS2, PCDHAC1, ABHD3, EIF2AK1, PLCE1, RPN2, KANK2, CCRL2, IQCJ, REPS1, NAA50, DCAF4, ST8SIA5, ZNF791,
PXMP2, STIP1, ACOXL, RELT, SOS1, DNAJB9, SLC49A4, CEP85, ZNF473, HID1, MSI2, ZNF426, UBR5, ARHGAP31, RADIL, CD7, TMTC2, SERP1, NKAPD1, SON, EN1, YJEFN3, TMEM156, TSPAN6, CCDC92,
DIABLO, ABLIM3, KATNAL2, SNAP47, RPS6KA6, FHL2, ANKRD42, CDK11B, STC2, H2BC12, DECR1, DIP2C, P4HA2, SAMD8, KMT2A, TATDN2, VKORC1L1, RAB15, SPRED3, AGO2, CSTF2T, TFF2, NFS1, BANK1, LOXL4,
KLHDC2, SEC14L1, AURKAIP1, RNF169, LIFR, PCDH18, FBXL6, SPOP, KBTBD11, PTP4A2, SH2B2, RYBP, FCMR, USP46, MLEC, CRIM1, SLC7A6, L2HGDH, SLC39A14, PRPS1L1, REEP6, HSPA6, TMEM39A, FAM216A, CPNE1,
POU2F1, MED30, PCDHA12, KIF20B, NEXN, ZNF35, TXNRD1, ANOS1, NSF, PDHA1, CD55, PPP1R3F, ANKLE2, PARD3, ZNF804A, PIP5K1A, GPRASP1, PAIP2B, EXD2, GBE1, DGAT2, FZD8, TUBGCP4, HSPA1B, NEBL,
HAPLN1, C1R, TSHZ1, ABHD6, PSMD10, BCL2L1, SELENBP1, ADGRA2, CLINT1, SFMBT2, POGZ, GGA3, RAD18, POGK, XRCC2, BTBD3, APPL2, ASTN2, NLGN2, CLCN4, MMAB, UTP20, KHDC1, EIF3H, ZNF621,
GALNT10, RHEB, SAR1B, SPINDOC, ZSWIM5, SLC2A10, MTCL1, GPR37, PRAME, TMX1, H1-2, ID3, FBN1, HBEGF, ATP8B2, CKS1B, PDE8A, NIPA1, PHF13, MRAS, DNM1, ADAM11, IMPA1, MAGEB17, CNNM1,
SPTLC3, CDH11, BTN2A1, FAR2, DUSP3, ZRANB1, CA5B, LTBP1, YTHDF1, BZW2, PCBD1, ANTXR1, RPS6KA5, DOCK4, SMKR1, ATP2A3, MIMS2, KLHL23, ZNF696, TIMM44, PTN, GPATCH2L, NCOA3, PTGER2, IL7R,
DCP1A, HHLA2, ACP6, MRPS30, MTARC1, NALF1, KDR, AP1S2, JADE3, SS18L1, PTPRS, PPFIA3, VDAC2, SAMTOR, HSP90AB1, B3GALT6, IQSEC1, LAMC3, CHKA, ZNF354A, RBM5, TMEM64, PREX1, CEP41, REPIN1,
SYNM, CFL2, GOSR2, MIS12, COL6A3, ZPR1, B3GALNT1, P4HA1, ANXA7, FGF1, VCL, USP54, SLC12A6, FUNDC2, CHST2, CTSA, GPRC5B, TMEM163, SEL1L, AKAP8L, ANKRD33B, ICMT, FOXL1, C2CD2, STBD1,
RNF216, UNK, TACC1, MEGF6, ZNF724, TAF2, KANTR, TYSND1, ATG14, TRIO, GKN2, SYT16, HSPD1, CUX1, CCNY, ZNF26, IL11, DLG5, MSRB3, MRPL13, LRRC8B, EPDR1, DERL1, STARD13, FERMT2,
DHX40, NFYA, PAICS, SCCPDH, RNF138, SLC29A4, SYN3, GCLM, FLNC, EPHX2, PRRC1, ESM1, MMP24, TMEM209, SNRK, SMAD3, BAZ1B, NEFL, JADE1, ZBTB40, GAB2, ACOX1, MILR1, CRABP1, PHKA1,
MALSU1, PABPC1, AGAP1, QKI, COXFA4, ZNF677, ZC3HAV1, HPRT1, RBP4, CRTAP, CHCHD3, CTNNA3, A1CF, PIGC, LRRN2, DNAJB1, TGFB2, BPTF, UBE2E3, IGFBP4, CLDN14, HSPH1, PCNX4, KCTD2, RHEBL1,
WWTR1, SPOCK1, CNIH1, MECP2, PCDH10, NPHP4, SEPTIN5, TMEM47, PARD3B, ZNF548, COMMD3-BMI1, FBXW11, ECD, MARCKSL1, WASHC2A, FLOT1, LNP1, HMOX1, IFNAR1, CALCOCO2, ARPP21, CPE, RAB3IL1, FUT4, OTULINL,
ZNF281, ENDOV, DCTN4, TBXAS1, UTP18, GNA14, SENP1, EMSY, LDLRAD3, FMN2, ADGRL1, ZNF699, SLC9D1, ZNF250, ANKHD1, MMP13, NBPF1, SLC7A11, NR1D2, ATP10A, APBB1, MYOF, GDI1, TACR1, CCN3,
UBE2QL1, AIF1L, RBMS3, GABBR2, RAI2, AKT3, ZFR, TOX4, LRRC14, NECAB3, CRY1, THAP2, PHLPP2, CXCL8, GRPR, PANK2, KRT80, PALM3, C5, LRRC20, SAR1A, AXIN2, SOAT1, TMTC1, PARPBP,
RUSC2, RHOBTB1, CHORDC1, ZBTB10, GPRC5C, TRAF3, ACE, APBA2, PSEN1, PEAK1, NUB1, ISG15, MAX, GPC4, KLHDC10, FLVCR1, AFAP1, ASPH, CDH19, WNK4, SPTSSB, MOXD1, MAL2, THNSL2, PPP1R9A,
FBXO21, PLEKHA3, OXTR, CPQ, DNAJA1, HTR6, KANSL1, STS, ANKRD40, NMNAT2, CUL2, NGEF, SLC25A16, HELZ, PXDC1, MPRIP, SLIT2, PPM1M, ACTR3B, HIPK2, PPP2R5E, IL17RC, UBE3C, ICOSLG, SLC43A1,
SLC25A32, PDK2, NSMCE2, ALG8, RECQL4, SIDT1, MERTK, ZNF623, MIB2, ZFTRAF1, SUPV3L1, MYPN, CNOT10, TSPAN15, ASXL1, MAFK, RGL3, MTNAP1, SNORC, PMAIP1, BRSK1, ZBTB18, ADAMTS16, GREB1L, FZD2,
CALM1, EAF1, ID1, GOLGA8N, NRP1, BHLHE41, PRKCA, KHDRBS3, ANKRD17, ARRB1, PEX19, HDAC9, DPYD, KLHL5, EPB41L1, SECTM1, NMT2, FOSL1, CHN1, GIPC3, SCN1B, KPNA1, APLP1, SERINC3, PLPPR2,
PDE1C, SHISA3, AK9, TEX2, RNF144A, LMF1, ZNF586, EFR3B, NGLY1, ZCCHC24, CPVL, OCRL, OIP5, GLRB, DGKE, FUT8, GNG2, TNFAIP2, GPD1L, KIF17, DIO2, IFIT2, SPATA25, COL5A1, OPRL1,
MBLAC2, SLC25A21, BOD1, NAA25, ATP6V1A, EYA4, VSIG10L, BMPR1B, GATC, CKB, MTHFD2, ZNF134, SLC30A6, PIGM, ANO8, JPH2, PLAAT3, IFIT1, MLPH, TRMU, PPP1CC, VASH2, SIX4, RHOBTB3, SOD1,
TRIM58, LSM12, FAF2, TMPRSS4, HOXC8, LPIN2, MACIR, MDM4, RIMKLA, MTARC2, KDELR2, GRB10, MKX, ALPP, PPM1D, DYRK1A, CD99L2, TNFRSF18, OSGIN1, RASA4, NECAB2, ARMH4, ANXA6, TSPYL2, NEDD4L,
NRGN, EMID1, TMEM200C, GULP1, TMEM184A, ZNF7, EVI5L, MEF2C, LRIF1, GIGYF1, LRRK1, ZNF862, MAFG, KCNAB2, ENY2, PHF20, PEG3, H4C15, MYO7B, PLIN4, ANGEL1, MKKS, GPR155, ABCC4, CNST,
COBL, GLCCI1, MANF, TMEM38B, TBX2, ATP5PO, DDHD1, PXK, ERH, OR2W3, TFPI, KLHL24, VIRMA, DOCK10, MED13, SRXN1, TAF4B, SYBU, PNMA1, TFF1, KIF5C, ATG12, LPCAT1, PDE6D, RTRAF,
ACOT12, CLIP2, EPHX1, MIMS1, RELN, ARIH2, GAA, PTRH2, BRINP2, TENT4A, ALDH5A1, ABCD1, SYNJ1, SEH1L, HHEX, COL5A2, KRI1, HECTD4, RER1, BHLHA15, NCOA2, PLPP3, RNF207, NAA30, GABPB1,
DGKD, GRPEL2, MAPRE1, MMP1, SLC1A4, MNAT1, TXNDC16, COL6A1, TCF15, CYP2U1, RAN, CGAS, NDST2, NRBF2, PFKFB2, PCDHA3, MYCBP2, CDKL1, NAP1L3, ZNF517, MTHFD1, TTC28, MTDH, AKAP12, ABI2,
GPR135, LGR6, SLC22A17, ZNF664, PHF8, TOMM70, MMGT1, NR4A1, MAP1B, AGR2, CLU, ZKSCAN2, OR8G5, C3orf18, CD22, ZNF322, TMEM65, IL12A, ITGA2B, RALGAPB, PLEKHB1, CPEB4, ARMCX5-GPRASP2, PKDCC, PSPN,
DCAF5, ACAP3, DNAAF3, SAMD4A, PTGFR, PRKAR1A, NALCN, NBPF26, YIPF6, CMC1, DSTYK, SIPA1L1, ADGRG6, TFRC, ZNF672, FEZ2, MATN2, EEF1A2, NPEPPS, PIR, VSIG2, ULK1, PCDHA8, EDIL3, FZD4,
NHERF2, LMAN2L, MRPS25, RRAD, ADGRB2, DLX1, OBSL1, OSBPL1A, SFMBT1, C8orf76, KRT85, TFAM, ALDH3A1, ABI3BP, MED13L, CCNL2, DENND5B, TRPM2, ZXDB, COL6A2, PTOV1, CHURC1-FNTB, WSCD1, SLC36A4, LXN,
FAM107B, TIMM9, PALS1, SLCO4A1, KLHL12, NFAT5, TPD52, PEX2, CISD1, LIN52, IL17RD, PLXNA4, HLCS, SUMO2, ARFGEF2, ZWINT, ARHGEF7, SEPTIN6, YRDC, SLC35B1, COX16, SQSTM1, ZFHX4, MEX3A, ARF4,
LSM14B, SCNN1D, UNKL, DENND3, ONECUT2, NAV2, ASAP1, TMEM255B, TTYH2, PTGES3, ATP9A, SETD5, PKIB, PKIA, FTH1, LIMS2, MSMP, MPP2, GSTM2, MED21, CLTC, SLC35B4, FGF13, VPS41, FSCN2,
TIMP2, NPY1R, TNFSF12, CACFD1, TMEM185B, BNC2, ZNF776, NKAP, GPR176, GCNT2, IL13RA1, RPE65, EML6, TRIM2, ZNHIT6, LCN2, SENP2, FSTL1, GLIPR2, PHOSPHO1, INAFM2, ENHO, SHISAL1, MKRN2, MANEAL,
RNASEH2C, ZNF217, FAM171A2, ASB9, LPAR1, PLCH1, LACTB2, SPAG1, RTN3, B4GALNT1, SYNGR2, LRRC24, POGLUT3, PRRT3, DIO3, C13orf46, INSR, SRGAP1, S100A4, CLDN15, PHACTR3, E2F6, SCN8A, GATAD1, PGM5,
HOXB13, L3HYPDH, DNAJB6, CPT1C, ZNF398, NKIRAS1, NUP153, RBM48, CNRIP1, TLK2, CACNA1H, ZNF124, EPHA2, SHISA4, CAPN5, LSG1, CABLES1, PEX6, POFUT2, RHPN1, ATP6V1C1, SUPT4H1, EIF4E3, MAPKAPK5, CSNK2A2,
UBL3, SSU72, NKX6-1, OTULIN, DPF3, CERS2, TRIM9, VMA21, PWWP2A, PSAPL1, PSMA3, SCARA5, RHOF, EN2, PPP3CB, CD37, PURB, SLC41A1, CDH2, SMAD6, GSTT1, DENND5A, HEMK2, HIBADH, ALDH3B1,
TENT5A, FBXL17, AK1, DNPEP, PARP1, SMIM11, PTPRM, ADAM12, NCOA1, TSPAN3, PIP4P2, RNF139, DESI2, RAD9A, DTL, TSPAN8, KCTD6, GJD3, SLC22A5, QTRT2, B4GALT5, SERPIND1, CXCL6, MAN1A1, MYEOV,
NPTXR, RAMP1, ZKSCAN5, KAT7, CDKN2C, CPZ, INTS2, C1orf198, ELOVL2, ZFYVE26, NNMT, UBP1, C5orf46, DUSP5, CLDN4, RTBDN, ZNF107, MB21D2, KDM3A, EIF2AK3, DNAH10, ZNF805, FTSJ3, FAM222A, POLR3A,
PPP1R15B, TMEM81, LSM11, MAF1, TCTN1, ZDHHC23, PTPRJ, ADPRHL1, NBPF14, EPHA5, PNO1, FRMD3, SLCO1B3, CCN2, MYH14, DCAF1, PCNT, DNHD1, GNPNAT1, MCOLN1, ASCL5, PSMC5, GNE, SCRT1, USP49,
WNT9A, SEC24C, TMEM70, IPO5, SYNJ2BP, SDE2, LMO7, UGDH, NCAPD3, PIGH, PLSCR4, CCDC142, SGSH, CCL26, ZNF175, RUMY1, EMILIN2, PAPSS2, RCN3, MRPS6, TEAD2, SLC26A11, PDZD2, ATP6V0E2, CTSF,
GAMT, EPB41L3, PPP3CA, TMEM131, CSGALNACT1, KSR2, ZNF627, AOX1, ASRGL1, CDR2L, KAT6B, EXO1, ARHGEF26, RDH10, STRADB, TMED8, CADPS, CSPG5, CHCHD1, CAMK2G, DAB2, IFI44L, SLC35F2, TMEM254, KDELR3,
TRIM37, FAM220A, LRRC15, CRAT, DNAJC4, TSC22D1, AZIN1, MAPKAPK2, ID2, SGCB, ST3GAL1, LRTM3, GLRX, ITGA1, GFPT2, MGAT4A, KCNMA1, CSTF1, ACTR10, FBXO38, DDAH1, UBR7, CDC42BPA, PRSS3, SLC35E2B,
KCNC3, WNT3, DDIT3, PAX6, MEF2A, SUCO, COX11, WHRN, SLTM, LOXL1, FOXN3, DPY19L1, DKK1, SRGN, KIAA1549, RSBN1L, CCDC136, SIX2, PCNX1, DIRAS1, CHRFAM7A, LINGO2, CENPL, GFPT1, PPME1,
SPAG9, C12orf75, ASAH2B, TTC7B, NTAQ1, AKR1B10, ENPP1, AP3M1, ACACB, SDHD, CHD6, ZNF695, KCNG3, EGF, ARRDC2, TCERG1, CABLES2, FST, GRAMD1B, NR2F1, TRAM1, SH3KBP1, ENO2, TMEM106C, DPP4,
PTX3, E2F3, HSPA4, CREM, LAMP3, SLC35F3, TCEA3, RBBP4, COL13A1, DDX59, ACHE, NUP210, CDK13, KRT83, GNAZ, C1orf174, AMMECR1L, CALHM3, MSANTD2, EPHB6, SSTR5, PLCL2, HPCAL1, DSEL, RBBP5,
CHPT1, LRRC38, GBX2, PPARGC1B, LRRC37A3, SHH, ANKRD1, RAB39A, PPP1R16A, NECTIN3, CAMK1, ST3GAL4, TNFRSF11A, LRRC8E, CLCF1, ITGBL1, BIRC5, ZNF16, MYL9, AHSA1, ITPR1, ENPP4, ZHX1-C8orf76, PI3, SMARCA1,
GIGYF2, IL18BP, FAM43A, SIM2, NBEA, SLC12A7, ZNF317, PPEF1, NRSN2, DENND2A, FAM13B, ZNF41, USP13, TM4SF1, CCDC149, BAG2, PPA1, TMEM45B, MAP4K2, BRAF, OSR1, NEMP1, MMP23B, ERRFI1, AKR1C3,
VEPH1, SNAPC1, ABCA3, GABRP, ATP6V0A2, LIMD1, AGO3, GTF3A, RBM23, RINT1, PPIF, TMEM50B, YOD1, H2AZ2, BDNF, PLCB4, RRAGB, SLC19A2, SAXO5, SERPINB7, CHRNA5, ARHGEF25, FBN2, INHBB, RNF157,
MAGT1, HDAC4, ADARB1, SH3RF3, RBPMS2, DNAJC22, PPM1H, ZNF266, PRKDC, SATB2, ZNF778, RNASE3, HTATIP2, ETV1, CASS4, CMBL, SKI, SLC6A6, ZNF823, CHRAC1, SLC39A9, FBXO43, PDXP, TSPAN2, PLEKHA6,
PABPC4L, TBC1D5, ZFTA, PRRC2C, DOCK11, MED6, UQCC6, COQ8A, NEGR1, DPY19L2, IFRD1, SENP5, ARHGEF6, OTUD3, MARCHF6, FRMD6, FABP4, LRCH2, FAM149B1, PCMTD2, NES, CALB1, FAM107A, PTK2, ZNF3,
TSPAN33, CCDC110, ZBTB46, FICD, TM4SF19, CHRNA1, NBPF11, JMJD6, TRIM69, DNAJC9, ELOC, SLITRK4, FBXO45, MICB, FKBP1A, DUSP12, ERN1, NFASC, PLEKHF2, RORA, SPATA13, RNF11, ZNF469, YY1, CHAC1,
GSTM3, TMEM167B, NFATC2, ZSWIM8, ITGB2, TBC1D10C, NAT8, GNA13, TERF1, CSNK1A1, RABGEF1, ALG13, PODXL, LDLR, EIF4EBP2, ZC3H6, D2HGDH, SPRING1, TRIM4, ZNF587, HSPA1A, TBL1X, UHMK1, CD302, DUSP4,
CFH, ANKRD13C, UNC119B, LATS2, PKN1, TMX2, PTDSS1, PPARG, POLA1, KLF10, SLC5A3, BACE1, LHX2, DEGS1, KRT81, C13orf42, CALU, RBPJ, ABHD10, EIF5, RUMY4, KLHL20, GALM, PARG, LRP12,
HSPA9, TNNT1, PALM, TERF2IP, ZNF844, NFE2L3, STYX, TIGD6, SCML2, NCAPG2, SLC23A1, ZNF385B, ASH1L, BLTP3A, ZNF385D, GPRASP2, CCDC6, SAMHD1, CLIC4, LAPTM4B, TUFT1, SYT9, ZNF251, ADAMTS20, MESP1,
UGT8, LONRF3, ABCC3, RNF182, ZFAND2A, GALNT15, ZBED3, MBTPS2, VTI1B, TONSL, SERTAD2

Down-regulated or lower (645):
AATF, ABAT, ABCC10, ABHD17C, ABI1, ABRACL, ADAMTS1, ADAMTSL4, ADAT1, ADGRF4, ADGRL2, ADH5, ADIPOR2, AFAP1L2, AFDN, AHNAK, AKR1B1, ALDH1A1, AMOTL1, ANGPTL4, ANXA2, ANXA8L1, AOPEP, AP1M2, APOL1,
APOL2, AQP3, AREG, ARHGAP1, ARHGAP25, ARHGDIB, ARHGEF16, ARHGEF17, ARHGEF3, ARL4C, ARL4D, ARMCX2, ARMCX4, ARPC2, ARPC5L, ARRDC1, ARVCF, ASB13, ASB2, ATOSB, ATP12A, ATP1B3, ATP6V0A1, ATP6V1H, ATPAF2,
AUTS2, B4GALT1, BAK1, BARX2, BCL11A, BDH1, BDKRB2, BECN1, BHLHE40, BICD2, BICDL1, BIN3, BLMH, BNC1, BRINP1, BTG2, BTG3, C1orf21, C1orf210, C1QTNF6, C1RL, C3, C6orf132, CA10, CA2,
CACNB1, CAP1, CAPNS2, CARD10, CARD11, CARD16, CARD6, CASP10, CAV2, CAVIN2, CCBE1, CCDC3, CCDC8, CCDC80, CCND2, CCNI, CD24, CD44, CD59, CD74, CD82, CD9, CDC50B, CDH15, CDHR1,
CDPF1, CEACAM1, CELSR2, CENPV, CERS3, CES2, CFAP251, CHD7, CHRNB1, CHTOP, CKMT1B, CLDN7, CLMN, CLSTN1, CMTM3, COA3, COL16A1, COL17A1, COL22A1, COL4A6, COL7A1, COL8A1, COPG2, CORO1A, CORO2A,
COX15, CRYBG1, CRYBG2, CTAG2, CTBP2, CTDSPL, CTNNA1, CTNNB1, CTSB, CTSC, CTSH, CTTNBP2NL, CYB5B, CYGB, CYP27B1, CYP2S1, DAB2IP, DAZAP1, DAZAP2, DBNDD2, DBR1, DDIT4, DDR1, DDX39B, DENND2B,
DENND2C, DEPDC7, DGKA, DGLUCY, DHTKD1, DLL1, DMKN, DSC3, DSCAM, DSE, DSPP, DTX2, DTX4, DUOX1, DUS2, DUSP10, DUSP11, DUSP6, DYNLT1, ECM1, EFEMP1, EFNB1, EFNB2, EGFR, EGR1,
EHD2, ELMO3, ELOF1, EMG1, ENC1, ENTPD4, ENTPD7, EPB41L4A, EPHA1, EPS8L1, ERC2, ERCC1, EREG, ERLIN1, ERLIN2, ERMP1, ESRP1, ESRP2, ETFA, ETHE1, ETV6, EYA2, F3, FAF1, FAM110C,
FAM120B, FAT1, FDFT1, FDPS, FERMT1, FGFBP1, FGFR3, FHIP1A, FHOD1, FKBP11, FKBP15, FKBP5, FMOD, FOLR3, FOS, FOXL2, FRMD4A, FRMD4B, FXYD3, FZR1, G0S2, GALNT14, GALT, GANC, GAS6,
GATA3, GBGT1, GBP6, GIMAP8, GJB2, GJB3, GJB6, GLUL, GNA15, GNAL, GPR87, GPX3, GPX7, GRB7, GRHL2, GRID1, GRK3, GRK5, GSDME, GSN, GSTO1, GSTP1, HAS3, HEPHL1, HES2,
HES7, HEXA, HMCES, HMGA2, HMOX2, HNRNPC, HNRNPK, HOMER2, HOMER3, HOXB2, HOXD10, HOXD9, HSBP1, HTRA1, IFNGR2, IGF1R, IGF2, IGSF3, IL1B, IL1R2, IL36G, IL36R, IL4R, INKA1, INSIG1,
IRF2, IRF2BP2, IRF6, IRX3, IRX4, IRX5, ITGA5, ITGA6, ITM2B, JAG2, JUP, KANK1, KAT2A, KCNH8, KCNJ15, KCNK6, KCNQ3, KCTD1, KDELR2, KDF1, KDM5D, KIAA0040, KIAA0753, KIAA1217, KIF13A,
KLF6, KLF7, KLK10, KLK11, KLK5, KLK8, KLK9, KRABD1, KRT15, KRT16, KRT17, KRT19, KRT5, KRT76, KRTCAP3, LAMA1, LAMA4, LAMB3, LAMC1, LAMC2, LAPTM5, LARGE2, LDAF1, LDAH, LDB2,
LDLR, LFNG, LGALS9C, LHX1, LIMA1, LIMK2, LIN9, LIPG, LITAF, LMBRD1, LPCAT2, LPXN, LRIG1, LRIG3, LRRC1, LTBP3, LYN, LYPD3, LYPLA1, LZTS1, M6PR, MAMDC2, MANSC1, MAOA, MAP2K1,
MAPK13, MAST4, MCC, MCL1, MCMBP, MDFI, MEAK7, MELK, MEST, METAP2, MFAP2, MFSD2A, MFSD6, MICAL1, MICALL1, MIER2, MMACHC, MMP1, MMP10, MMP14, MMRN2, MN1, MOB3B, MPZ, MPZL2,
MRFAP1, MRPL15, MRRF, MT1X, MT2A, MTSS1, MVD, MVK, MXRA5, MYH10, MYO10, MYO5B, MYOM2, NAP1L5, NAT14, NCOA4, NDE1, NDN, NECTIN1, NHSL1, NIBAN1, NIP7, NIPAL4, NKX1-2, NLRP1,
NOLC1, NPTN, NRAS, NRG1, NSDHL, NSMAF, NT5E, NTM, NUDT18, NXN, NYNRIN, OAT, OCIAD2, ORAI3, ORMDL2, P3H4, PALLD, PALM2AKAP2, PARP8, PAX8, PCDH1, PCDH7, PCSK9, PDCD6, PDGFA,
PDPN, PDZK1IP1, PERP, PGAP4, PHLDA1, PHYHIPL, PICK1, PINX1, PKMYT1, PKN1, PKP2, PKP3, PLA2G4F, PLCH2, PLEK2, PLEKHA2, PLEKHG2, PLLP, PLPP2, PORCN, PPL, PPP1R14C, PPP1R7, PRAF2, PRKCQ,
PRPF38B, PRSS12, PRSS22, PRSS8, PSMD5, PTEN, PTGFRN, PTGS2, PTHLH, PTK2B, PTPMT1, PTPN3, PTPRE, PXYLP1, PYM1, QPCT, RAB29, RAB2A, RAB31, RAB38, RAB7B, RALB, RANGRF, RAP1GDS1, RAPGEFL1,
RASGRF2, RBM47, RBX1, REPS1, RETREG3, REXO2, RFTN1, RGS12, RGS20, RHBDL2, RHCG, RNF144B, RNF152, RNF43, RPL34, RPL4, RPL9, RPS20, RPS3A, RPS4X, RPS4Y1, RPS8, RRAGA, S100A10, S100A11,
S100A14, S100A2, S100A7, S100A9, SAA2, SACK1A, SACK1F, SCD, SCNN1A, SCO2, SDC1, SELENOW, SEMA4A, SEMA4B, SERINC2, SERINC5, SERPINA1, SERPINB13, SERPINB2, SERPINB5, SERPINB8, SERPINE1, SERPINE2, SFI1, SGK1,
SH2D5, SH3PXD2A, SH3RF2, SH3TC1, SH3TC2, SHC1, SHROOM2, SIL1, SLC14A1, SLC20A1, SLC20A2, SLC38A1, SLC6A11, SLC71A2, SLC75A1, SLCO2A1, SLCO3A1, SLFN12, SMIM22, SMIM43, SNAI2, SNAPC4, SNN, SOAT2, SOX15,
SOX7, SOX9, SPARC, SPATA18, SPESP1, SPINT1, SPINT2, SQLE, SQOR, SREBF1, ST6GAL1, ST6GALNAC2, STAMBP, STAT6, STING1, STK24, STOM, STON2, STX6, SYK, TACSTD2, TAX1BP3, TBC1D2, TCF25, TENM2,
TFAP2A, TFCP2L1, TFPI2, TGFBR2, TGM1, THBS1, TIMP3, TINAGL1, TIPARP, TJP2, TLE4, TM7SF3, TMBIM1, TMCC3, TMEM141, TMEM154, TMEM265, TMEM40, TMPRSS11E, TNFAIP3, TNFRSF19, TNS4, TPD52L1, TPM1, TPM2,
TPM4, TPRG1, TRAF4, TRERF1, TRIM29, TRIM46, TRIM6-TRIM34, TRIOBP, TRIP6, TSPAN1, TSPAN14, TSPAN7, TSPYL1, TUBB6, TUSC3, TWIST2, TXNIP, UBAP1, UCN2, UPP1, UQCRC2, VDAC1, VDR, VEGFC, VSIR,
VWA5A, WDFY2, WDR37, WNT7A, WRAP53, XG, YBX3, YWHAH, YWHAQ, ZBED2, ZFHX3, ZFP36, ZFP36L1, ZFP36L2, ZMYND8, ZNF219, ZNF385A, ZNF582, ZNF880, ZSCAN18
